Organism: Homo sapiens
Source: Enrichr library RNAseq Automatic GEO Signatures Human
Set type: genes differentially expressed between conditions of a GEO RNA-seq study

Up-regulated or higher (250):
ENO1, VASH1, VKORC1, TMEM95, IRF9, TMPRSS4, CA2, BCL2L12, YARS1, P2RY2, CD274, SELL, DUS2, FAM110C, PLAU, JAML, ICOS, POLR3G, ATP6V0D1, SPI1, CARMIL2, CDC42SE1, SRA1, MSN, LRRC61,
TMEM165, CCL2, SGK1, BMAL2, HS3ST3B1, CSNK1A1, NAPSB, IL4R, PITPNA, NFKB1, BHLHE40, RP11-615I2.3, CTLA4, HLA-B, MANF, PRSS22, CD164L2, HNRNPA1P21, PTPRE, SSR4, MPZL2, ICAM1, LTB, RAB5IF, HLA-DRA,
GOLGA7B, MRPL18, EFHD2, APEX2, P2RY10, ANAPC7, VMP1, HS3ST3A1, EHBP1L1, SEL1L3, MRPS6, IFI16, SIRPG, IL4I1, HYOU1, SCAMP3, CTSC, IL32, S100A9, PDE10A, CORO1A, CD247, PDIA6, DSG3, MON1A,
TPBG, PSMG1, KRT6A, GZMB, MDFI, MFHAS1, SPRR2E, TIFAB, TMEM45B, KBTBD8, LYZ, DPAGT1, CD74, UBE2L3, CXCL1, GLRX3, SELP, KPNA2, PROB1, SERPINB3, CD3D, S100A8, AQP3, GART, LCE3E,
RASAL3, GJB2, TNFRSF10A, KRT16, FGD3, IMMT, ADAM19, HEPHL1, ADAM8, ARHGAP9, BCL3, GALNT6, SOCS3, TSFM, IFRD2, LCP2, CCL19, S100A7, PGM2, GNA15, NELL2, DUOXA1, MED8, MNDA, TMEM51,
GPSM3, S100A7A, WDFY4, COL4A4, SPRR1B, LDHA, COTL1, SERTAD1, RPLP1, GOT1, SLAMF7, HELZ2, SPOCK2, CDKN1A, VEGFA, CRABP2, FOXP3, IL2RG, ECE2, JAK3, SCO2, CH25H, PPFIBP2, IL2RA, BATF,
POLE2, PHF23, FUT7, LINC03040, ESRRA, CD48, WDR77, ELOA, S1PR4, EIF3K, GPRIN1, CCR7, LAP3, TRBC2, CDH3, MELK, LY6D, PIM2, RAB24, CCL17, HLA-DRB1, NR4A3, LILRA4, TYMP, CD3E,
IGHA1, ZAP70, CIMAP1B, RGS1, SLAMF1, PSME2, CD80, PARP9, PSMB8, TMC8, RBP5, SERPINB4, SLC35A4, GPR55, CARD11, ABI3, CRLF2, CLEC4A, DNAJA1, UBE2L6, IRAK2, BAK1, RAC2, LCE3D, SRGN,
PARP12, SAMSN1, UBE2SP2, ECEL1, TXN, PITPNM1, LRR1, KRT16P2, TRIM14, SBNO2, ENTPD7, VSNL1, HAS3, LEO1, CNFN, CD2, HERC6, BATF3, OVCA2, DNASE1L3, DNAAF2, VWA1, TRAF3IP3, HNRNPA1, PRR13,
PPP4R1, PTPRCAP, RAB10, ZNF831, PTPRC, CCL22, IGFLR1, GSPT1, AEN, TRAC, TRAPPC3, CCL21, PNP, HLA-DPB1, ITGA4, NOD2, LCK, PRSS53, P2RY1, MYO1G, CST7, CSF2RB, SELE, PPIC, ST14

Down-regulated or lower (250):
DGKB, CBX7, SARM1, PNCK, MPPED1, MXI1, ABHD11, BCL2, CLDN23, CXCR5, TEX56P, ADGRF2P, MAP4K3, RP11-231P20.2, SLC6A16, DRD4, CEP68, STUM, ZNF791, EDA, TRAM1L1, ELFN2, LEPR, FZD8, RP11-153I24.5,
SVIP, KBTBD12, ABCC8, SH3GL1P3, RNASE4, PTH1R, ELOCP33, LDHBP1, CHST12, WTIP, PGR, C3orf70, PRKN, POU6F1, TPRG1, F3, SLC35F4, ARMCX4, PCDHGA8, EPX, CCL28, ZXDA, CTD-2547L16.3, TSHZ2, PPP2R2B,
ENPP7P8, GPLD1, RGS9, STX16, GCM2, PKD1, KLRF2, TRPC1, VSIG10, ZNF704, DNM1P51, GAS1, LYRM9, PRKAB2, RORC, SVOPL, CICP4, PNPLA7, KRT10-AS1, FAM153B, SLC2A11, CNNM3, TEAD1, TMOD1, ASAP2,
PLD4, MORN4, BMS1P3, PHYHD1, MROH7-TTC4, PPP1R9A, FOXD2, SHROOM3, RAB3B, PCDHGB9P, RP11-694I15.7, CREBRF, PSG11, SLC2A13, TMPRSS6, FKBP6, TMEM220, SAPCD1, ODAD1, ZBTB20, PIWIL2, RSPH1, CDHR5, BTC, HADHAP1,
NOG, NECAB1, SYDE2, PTCH1, ENPP7P4, ALCAM, ABHD12B, ZNF101P2, TLE2, KIF21A, LRCH1, SP5, TXNRD2, SYNE1, CACNA1H, CNN1, ABTB1, GPM6A, FAHD2CP, FMN1, BCAR3, KB-1410C5.1, NR3C2, SCN7A, EMX2,
KLHL30, SLC2A14, KCTD19, HIF3A, ZNF91, UNC13C, SLC25A21, RNPC3, CHRM4, BEND7, THRA, C2CD2, PELI2, NEUROD2, CPM, TMEM192, C5orf46, FAT3, PSG9, RPL32P3, ADRB1, PCDHGA4, PBOV1, SOX4, PAICSP5,
LGR4, GAN, ICA1L, ZDHHC15, TRIM52, JAKMIP3, CIMAP1A, IL37, PTPRU, CHPT1, PRKAG2, ACVR2B, JADE1, RBM14-RBM4, KCNAB1, ZNF483, PNPLA3, SLC48A1, ZNF853, TTLL7, ARHGAP24, EID2B, LRRC2, INSYN1, CEP126,
FRG2C, SYN2, MAGI2, ADAM22, PCDH20, RP11-390M11.1, LRRC49, RASL12, PGM5, TERF1, DES, CDCA7L, DIO3, HSD11B1, JPH2, MYLK, BMPR1A, BDNF, BBS2, MYH14, ACADL, ART3, TNNC1, INPP5A, SEMA3D,
PCDHGA7, RP11-722G7.1, TCP11L2, NPY4R2, TMEM63A, IRS2, MUC20, RP4-673D20.6, DORIP1, TSPAN8, RAI14, TRDMT1, AKAP6, MACC1, CAB39L, C14orf132, ADRA1A, CNTN2, NKD1, ABCB11, SNTB1, STMN4, DET1, CCT8P1, ITPKB,
FAM8A1, LRP2BP, SRCIN1, UBQLN3, TPSG1, GJB4, CASQ2, CARD18, BOC, ITGA8, CENPBD1P, NXPE2, GIGYF1, TRPM3, ISYNA1, MYO3B, AC005154.7, CTC-327F10.1, ANKRD36C, NRXN1, OTUD1, RP11-287D1.3, TRIM73, AQP9, P4HTM

Set: Lesional Nonlesional Atopic Dermatitis GSE140227 1
Study: GSE140227
